Organism: Homo sapiens
Source: Enrichr library LINCS L1000 Chem Pert
Set type: genes differentially expressed after treatment with a drug or compound
Resource: https://clue.io/

Up-regulated or higher (58):
- EGR3 (early growth response 3)
- FNBP1 (formin binding protein 1)
- AKAP13 (A-kinase anchoring protein 13)
- MAN1A1 (mannosidase alpha class 1A member 1)
- GATA3 (GATA binding protein 3)
- CEACAM6 (CEA cell adhesion molecule 6)
- MFGE8 (milk fat globule EGF and factor V/VIII domain containing)
- SATB1 (SATB homeobox 1)
- PROM1 (prominin 1)
- CAMK2N1 (calcium/calmodulin dependent protein kinase II inhibitor 1)
- RALGDS (ral guanine nucleotide dissociation stimulator)
- NT5E (5'-nucleotidase ecto)
- CHRDL1 (chordin like 1)
- SAT1 (spermidine/spermine N1-acetyltransferase 1)
- GLS (glutaminase)
- F13A1 (coagulation factor XIII A chain)
- SELENOP (selenoprotein P)
- FOSB (FosB proto-oncogene, AP-1 transcription factor subunit)
- AHSP (alpha hemoglobin stabilizing protein)
- C7 (complement C7)
- WDR13 (WD repeat domain 13)
- THBS1 (thrombospondin 1)
- ADIRF (adipogenesis regulatory factor)
- MAGEA3 (MAGE family member A3)
- SLC4A1 (solute carrier family 4 member 1 (Diego blood group))
- PILRB (paired immunoglobin like type 2 receptor beta)
- HDAC6 (histone deacetylase 6)
- KRT23 (keratin 23)
- EAPP (E2F associated phosphoprotein)
- KMT5B (lysine methyltransferase 5B)
- MAF (MAF bZIP transcription factor)
- GLG1 (golgi glycoprotein 1)
- DKK1 (dickkopf Wnt signaling pathway inhibitor 1)
- LXN (latexin)
- LOC100272216
- F2R (coagulation factor II thrombin receptor)
- LEPR (leptin receptor)
- NME3 (NME/NM23 nucleoside diphosphate kinase 3)
- ALAS2 (5'-aminolevulinate synthase 2)
- CPT1A (carnitine palmitoyltransferase 1A)
- ANKRD10 (ankyrin repeat domain 10)
- N4BP2L1 (NEDD4 binding protein 2 like 1)
- MAFF (MAF bZIP transcription factor F)
- ANKRD36B (ankyrin repeat domain 36B)
- KLHL24 (kelch like family member 24)
- ZNF292 (zinc finger protein 292)
- KIZ (kizuna centrosomal protein)
- PTGIS (prostaglandin I2 synthase)
- PIGP (phosphatidylinositol glycan anchor biosynthesis class P)
- MGP (matrix Gla protein)
- CMAHP (cytidine monophospho-N-acetylneuraminic acid hydroxylase, pseudogene)
- GSE1 (Gse1 coiled-coil protein)
- SERPINE1 (serpin family E member 1)
- TTC3 (tetratricopeptide repeat domain 3)
- TXNIP (thioredoxin interacting protein)
- VCAN (versican)
- AREG (amphiregulin)
- LGALS3 (galectin 3)

Down-regulated or lower (68):
- SCD (stearoyl-CoA desaturase)
- CDC25A (cell division cycle 25A)
- KLK11 (kallikrein related peptidase 11)
- TK1 (thymidine kinase 1)
- MCM2 (minichromosome maintenance complex component 2)
- NARS1 (asparaginyl-tRNA synthetase 1)
- CENPU (centromere protein U)
- NME1 (NME/NM23 nucleoside diphosphate kinase 1)
- SLC4A4 (solute carrier family 4 member 4)
- GINS1 (GINS complex subunit 1)
- RFC2 (replication factor C subunit 2)
- MCM3 (minichromosome maintenance complex component 3)
- PNP (purine nucleoside phosphorylase)
- TXNDC9 (thioredoxin domain containing 9)
- CYB5A (cytochrome b5 type A)
- PMM2 (phosphomannomutase 2)
- MCM5 (minichromosome maintenance complex component 5)
- EIF4EBP1 (eukaryotic translation initiation factor 4E binding protein 1)
- CYP1B1 (cytochrome P450 family 1 subfamily B member 1)
- ASF1B (anti-silencing function 1B histone chaperone)
- PKIA (cAMP-dependent protein kinase inhibitor alpha)
- GOLM1 (golgi membrane protein 1)
- CCNE2 (cyclin E2)
- PHGDH (phosphoglycerate dehydrogenase)
- ALDH2 (aldehyde dehydrogenase 2 family member)
- MCM6 (minichromosome maintenance complex component 6)
- TMEM97 (transmembrane protein 97)
- CLU (clusterin)
- MYBL2 (MYB proto-oncogene like 2)
- ICMT (isoprenylcysteine carboxyl methyltransferase)
- ADGRG2 (adhesion G protein-coupled receptor G2)
- RFC3 (replication factor C subunit 3)
- IFRD2 (interferon related developmental regulator 2)
- GINS2 (GINS complex subunit 2)
- MLLT11 (MLLT11 transcription factor 7 cofactor)
- RRM1 (ribonucleotide reductase catalytic subunit M1)
- CDC6 (cell division cycle 6)
- SEL1L3 (SEL1L family member 3)
- IARS1 (isoleucyl-tRNA synthetase 1)
- PPP1R3C (protein phosphatase 1 regulatory subunit 3C)
- SLC7A11 (solute carrier family 7 member 11)
- DENND2D (DENN domain containing 2D)
- GSTT1 (glutathione S-transferase theta 1)
- PSAT1 (phosphoserine aminotransferase 1)
- ASNS (asparagine synthetase (glutamine-hydrolyzing))
- DHCR7 (7-dehydrocholesterol reductase)
- CXCL8 (C-X-C motif chemokine ligand 8)
- DTL (denticleless E3 ubiquitin protein ligase adapter)
- FEN1 (flap structure-specific endonuclease 1)
- CHAC1 (ChaC glutathione specific gamma-glutamylcyclotransferase 1)
- RRM2 (ribonucleotide reductase regulatory subunit M2)
- CDK2 (cyclin dependent kinase 2)
- SNRNP25 (small nuclear ribonucleoprotein U11/U12 subunit 25)
- LRRC59 (leucine rich repeat containing 59)
- CKAP4 (cytoskeleton associated protein 4)
- SLC31A1 (solute carrier family 31 member 1)
- FABP5 (fatty acid binding protein 5)
- DDIT4 (DNA damage inducible transcript 4)
- PCP4 (Purkinje cell protein 4)
- BNIP3 (BCL2 interacting protein 3)
- HMGCS1 (3-hydroxy-3-methylglutaryl-CoA synthase 1)
- PRPF4 (pre-mRNA splicing tri-snRNP complex factor PRPF4)
- MCM4 (minichromosome maintenance complex component 4)
- HK2 (hexokinase 2)
- SLC7A1 (solute carrier family 7 member 1)
- MB (myoglobin)
- MSMO1 (methylsterol monooxygenase 1)
- RAB5IF (RAB5 interacting factor)

Set: LJP006 HS578T 24H-QL-X-138-1.11
